Ebf1 OE mouse GSE2192 sample 859
Mus musculus, Enrichr library Gene Perturbations from GEO

Study: GSE2192
Set type: genes differentially expressed after knockdown, knockout, mutation or overexpression of the named gene
Resource: http://www.ncbi.nlm.nih.gov/geo/

Up-regulated or higher (312):
Psme3, Echs1, Rpl37, Egr1, H2ac6, Coa3, Ndufb6, Ppa1, Cdc20, H2az1, Psmb7, Ndufv2, Cox7c, Ndufab1, Tmem70, Rps27a, Ran, Esrra, Lrrc59, Mrpl16, Uqcrh, Igf2, Cops6, Pdia3, Hadh,
Reep6, Tob1, Eno1b, Tcta, Rpl21, Atp5f1a, Chchd3, Gys1, Ndufs6, Uqcrc1, Ndufa7, Timm13, Gm11353, Rab5if, H2af-ps2, Mrto4, Ndufc1, Uqcrb, Pgm2, Arf1, Atf5, 4833439L19Rik, Pfkl, Mrps14, Ier2,
Tpi1, Scarb1, Ghitm, Atp5po, Fam162a, Gpd1, Cct4, Sod2, Asns, Ndufs1, Psmd1, Fasn, Dld, Atp5k-ps1, Uqcr10, Ndufa2, Gpi1, Acat2, Cat, Atf4, Clptm1, Tfrc, Prdx1, Rnf11, Hnrnpl,
Aars1, Slc25a39, Psma3, Ybx1, Anp32b, Postn, Psmb3, Ndufs3, Atp5f1c, Gm15772, Hprt1, Lama4, Akr7a5, Gars1, Lonp2, Nucleolin, Ube2m, Ywhag, Dtx2, Tubb6, Sdhd, Pabpc4, Gm6570, Rhox5, Hibadh,
Pnpla2, Atp5mk, Mrps18a, Cox7a2, Cavin2, Srsf2, Rpl39l, Hsd17b12, Atp5mj, Mrps34, Psma1, Fkbp4, Mrpl30, Aldoa, Cox17, Rpl7, Get3, Cyc1, Jagn1, Prnp, Prr5, Rpl22l1, Mtch2, Mdh2, Slc1a5,
Ppp2r5a, Alas1, Hspa8, Gapdh, Ppp1r14b, Ndufb2, Rpl13a, Rps10, Prdx3, Plk3, Aco2, Grpel1, Ndufb9, Traf4, Acadm, Ndufs2, Bzw2, Fabp4, Rpsa-ps10, Hmox1, Noct, Cidec, Gspt1, Ndufs5, Slc25a4,
Eif4g2, Acly, Scd2, Rpl27a, Ndufa9, Banf1, Pdia4, Etfb, Slc25a5, Ogdh, Tmem126a, Pfn1, Mt3, Cycs, Psph, Fh1, Pgk1, Dscaml1, Timm23, Slirp, Col6a2, Adipor2, Ier3, Erdr1x, Ndufa11,
Ahcyl1, Rps27l, Psma6, Ndufv3, Psat1, Psmb6, Pdha1, Rpl19, Etfa, Adissp, Pcx, Mpc2, Mrps26, Ndufa8, Ndufb3, Dgat1, Ndufv1, Bckdhb, Hspa9, Sdhaf1, Hspe1, Acaa2, Adipoq, Hadhb, Gcsh,
Cox7b, Ybx3, Uqcrq, Sdhb, Rpl18, Mrpl12, Nop2, Atp5c1-ps, Ak2, Pim3, Mat2a, Cs, Pgam1, Mgst3, Snrpd2, Stard7, Lpl, Sdhc, Gng5, Uqcr11, Hp, Wdr6, Srm, Polr2l, Actb,
Bsg, Tomm5, Vars1, Pabpc1, Clic4, Dlst, Ndufb10, Ptms, Pus1, Micos10, Thrsp, Psme2, Egr2, Psma2, Rack1, Hk1, Psmb2, Hmgcs1, Marchf5, Fscn1, Mrpl51, Suclg1, Rps5, Ywhab, Fbl,
Mrpl37, Npm1, Uqcrc2, Tmem147, Dnaja3, Ndufb7, Rps2, Mrpl18, Pkm, Hmgb3, Txn2, Phb2, Ndufb11, Rraga, Impdh1, Mlf2, Pdhb, Eci1, Mrpl15, Cox6c, Ldha, Cox6a1, Prkaca, Hspd1, Aifm1,
Samm50, Ndufb8, Ndufa5, Pgls, Qdpr, Gm10221, Wdr77, Cfl1, H19, Ndufb5, Fdps, Nhp2, Ranbp1, Timcc, Timm8a1, Erh, Acsl1, Reep5, Cox5b, Abhd5, Tomm40, Ppia, Dbi, Rpl8, Wfdc21,
Prmt1, Stip1, Rps15a, Cebpb, Lipe, Psma5, Nop10, Fabp5, Arxes2, Eif4a1, Mrpl20, Atg4b

Down-regulated or lower (288):
Serinc3, Tmem167, Stim1, Col6a1, Ddit4, Copa, Cog6, Akr1a1, Rpn1, Ear2, Tspan9, Tpp1, Ly6a, Macf1, Rin2, Txnip, Cavin3, Dnm1, Raf1, Rps27rt, Pisd, Tspo, H3c11, Anxa1, GM19491,
Ahnak, Rpl13, Rps18-ps6, Myl12b, Sparc, Thbs2, Npdc1, Cfd, Ap3b1, Lox, Myh9, Egln2, Osbpl5, Cd81, Cited2, Ear1, Ctsl, Bgn, Cpe, Lta4h, Lcn2, Sptan1, Rhou, S100a11, Hspa1b,
Rplp1, Ddx5, Ctsa, Aoc3, Pdgfra, Meg3, Reck, Plat, Lgals1, Clic1, Dstn, Rps7, Saa3, Rhob, Ptprs, App, Znrd2, Rsrp1, Cltc, H1f0, Cnn2, Tpm1, Hdac7, Psd, Itm2b,
Atp6v0c, Itgb1, Srsf5, Cyp2f2, Vcan, Cd99, Tpm4, Emp1, Ctla2a, Bdnf, Glud1, Tubb5, Lima1, Tnip1, Agt, Wsb1, Plp2, Hnrnph1, Tsc22d1, Socs2, Adarb1, Cttn, Vmp1, Ctsd, Kitl,
Ddb1, Actg1, Serpinb6a, Sult1a1, Add1, Ptgr1, Gas1, Serpina3n, Tmsb10, Orm2, Pttg1ip, Cd24a, Tprg1l, Foxo3, Sra1, Sparcl1, Angptl2, Sqstm1, Cdo1, Hint1, Ptprn, C3, Ugt1a10, Eef2, Aldh1a7,
Lamp2, Ddx17, Tuba1a, Col5a2, Rab7, Fth1, Dync1h1, Grina, Fn1, Calu, Prss23, Nsa2, Arhgdib, Tbrg1, Prrx2, Sun2, Sar1a, Col1a2, Glmp, Cbx6, Lum, Ubb, Nek7, Anxa2, Stx2,
GM20341, Mfge8, Ctdsp2, Ugdh, Rras, Man2a1, Cebpd, Gnai3, Sesn1, Hcfc1r1, Svil, Kctd10, Cst3, Myo1c, Rsu1, Cd63, H3f3b, Atp6v0e, Nisch, Col4a2, Dnaaf10, Thy1, Tspan4, Mt2, Lpar1,
Capn6, Kcnj9, Sgpp1, Lgals3, Septin7, Ets2, Jund, Gaa, Ftl1-ps2, Errfi1, Map1lc3b, Eif4a2, Dcn, Nudt4, Mbnl1, Msn, Hsp90b1, Rpl37a, Prdx4, Mgp, Npc2, Rasa3, Smim14, Dpep1, Ccnl2,
Sgk1, Zwint, Rbp1, Pnp, Zfp36l2, Clk1, Il11ra3, Dusp1, Aebp1, Atg12, Rnase4, S100a10, Tmsb4x, Pcdhga10, Lamp1, Gpc1, AU040320, Rac1, Atp6v1g1, Ctnnb1, Shisa5, Fkbp5, Grn, B2m, Rabac1,
Gsn, Arpc2, Rps23, Idh2, S100a4, Fgfr2, Anxa4, Eef1a1, Mela, Cap1, Fbln2, Anapc5, Twist2, Myadm, Myl12a, Plin2, Vegfd, Sptbn1, S100a6, Sat1, Hsd17b11, Rtn4, Mmp14, Laptm4b, Ptgis,
Sbds, Grcc10, Sirt2, Asah1, Lrp1, Pcolce, Nnt, Laptm4a, Nudt9, Marveld1, Tmem123, Slc12a2, Cnn3, Pdk4, Clec3b, Lpp, Fstl1, Col1a1, Stmp1, Rnh1, Gabarapl1, Psap, Gabarap, Mt1, Col6a3,
Retn, Ndfip1, Cstb, Itm2c, Gm10845, Igfbp6, Maged1, Nucb1, Cd34, Rps28, Xdh, Slc3a2, Atraid
